Organism: Mus musculus
Source: Enrichr library SysMyo Muscle Gene Sets
Set type: genes differentially expressed in disease samples or models against controls
Resource: http://sys-myo.rhcloud.com/

Down-regulated or lower (65):
- Nrip1 (nuclear receptor interacting protein 1)
- Irs2 (insulin receptor substrate 2)
- Heg1 (heart development protein with EGF-like domains 1)
- Ddit4l (DNA-damage-inducible transcript 4-like)
- Plekha3 (pleckstrin homology domain containing A3)
- F2rl1 (F2R like trypsin receptor 1)
- Nherf2 (NHERF family PDZ scaffold protein 2)
- Asb15 (ankyrin repeat and SOCS box-containing 15)
- Gm4665 (predicted gene 4665)
- Chodl (chondrolectin)
- Dagla (diacylglycerol lipase, alpha)
- Thbd (thrombomodulin)
- Crkl (Crk like proto-oncogene, adaptor protein)
- Pde4b (phosphodiesterase 4B, cAMP specific)
- Ppargc1a (peroxisome proliferative activated receptor, gamma, coactivator 1 alpha)
- Gpcpd1 (glycerophosphocholine phosphodiesterase 1)
- Foxn3 (forkhead box N3)
- Tmem140 (transmembrane protein 140)
- Clasp2 (CLIP associating protein 2)
- Homer1 (homer scaffolding protein 1)
- Phkg1 (phosphorylase kinase gamma 1)
- Eif4ebp2 (eukaryotic translation initiation factor 4E binding protein 2)
- Sytl2 (synaptotagmin-like 2)
- 4930453N24Rik (RIKEN cDNA 4930453N24 gene)
- Mettl21e (methyltransferase like 21E)
- Gpc1 (glypican 1)
- Ddit4 (DNA-damage-inducible transcript 4)
- Shld1 (shieldin complex subunit 1)
- Fnip1 (folliculin interacting protein 1)
- Ogfr (opioid growth factor receptor)
- Sox17 (SRY (sex determining region Y)-box 17)
- Cdkn1b (cyclin dependent kinase inhibitor 1B)
- Srsf7 (serine and arginine-rich splicing factor 7)
- Vgll2 (vestigial like family member 2)
- Rxra (retinoid X receptor alpha)
- Igfbp5 (insulin-like growth factor binding protein 5)
- Tmem204 (transmembrane protein 204)
- Nup155 (nucleoporin 155)
- Slc39a5 (solute carrier family 39 (metal ion transporter), member 5)
- Fam76a (family with sequence similarity 76, member A)
- Stat5b (signal transducer and activator of transcription 5B)
- Ccdc50 (coiled-coil domain containing 50)
- Kcnj12 (potassium inwardly-rectifying channel, subfamily J, member 12)
- Irs1 (insulin receptor substrate 1)
- Miga2 (mitoguardin 2)
- Tcim (transcriptional and immune response regulator)
- Neat1 (nuclear paraspeckle assembly transcript 1 (non-protein coding))
- Maf (MAF bZIP transcription factor)
- Map2k6 (mitogen-activated protein kinase kinase 6)
- Mat2a (methionine adenosyltransferase 2A)
- Nrep (neuronal regeneration related protein)
- Lrrc8c (leucine rich repeat containing 8 family, member C)
- Efcab6 (EF-hand calcium binding domain 6)
- Pds5b (PDS5 cohesin associated factor B)
- Mdga1 (MAM domain containing glycosylphosphatidylinositol anchor 1)
- Sema7a (sema domain, immunoglobulin domain (Ig), and GPI membrane anchor, (semaphorin) 7A)
- Slc38a2 (solute carrier family 38, member 2)
- Calm3 (calmodulin 3)
- 1700113H08Rik (RIKEN cDNA 1700113H08 gene)
- Msi2 (musashi RNA-binding protein 2)
- Tsc22d3 (TSC22 domain family, member 3)
- Klf4 (Kruppel-like transcription factor 4 (gut))
- Cpeb3 (cytoplasmic polyadenylation element binding protein 3)
- Armc6 (armadillo repeat containing 6)
- Lgalsl (galectin like)

Gene list: MGS1256 Murine gastroc 30months v 5months GSE11291
Study: GSE11291
